Organism: Mus musculus
Source: Enrichr library RNAseq Automatic GEO Signatures Mouse
Set type: genes differentially expressed between conditions of a GEO RNA-seq study

Up-regulated or higher (250):
Abca1, Ablim1, Acin1, Acox1, Adamts12, Adcy6, Adcy7, Adipoq, Aebp1, Agpat2, Agrn, Ahnak, Ahnak2, Akap13, Akna, Angptl2, Ankrd11, Ankrd44, Ano6, Anpep, Antxr1, Anxa6, Aoc3, Aplp2, Apoe,
Arhgap30, Arhgap45, Arhgdia, Arhgef1, Arhgef17, Arl4c, Arrb1, Atp11a, Atp1a2, Bcl9l, Bptf, Btg1, C3, C4b, Ca3, Cat, Ccdc80, Ccnd2, Cd74, Cdo1, Cds2, Cebpa, Celf2, Cfd, Cgnl1,
Chd4, Cic, Cidec, Clmn, Clu, Cnot12, Col15a1, Col16a1, Col18a1, Col1a1, Col1a2, Col3a1, Col4a1, Col4a2, Col5a1, Col5a2, Col5a3, Col6a1, Col6a2, Col6a3, Col7a1, Coro1a, Cotl1, Crebbp, Ctdsp2,
Cxcl12, Cyp2e1, Dcn, Dgat2, Dgka, Dnmt3a, Dock2, Dock8, Dock9, Dst, Dync1h1, Eef2, Egr1, Ehd2, Eln, Erdr1x, Ets1, Fabp4, Fbxo32, Fcgbp, Fcgrt, Fgfr1, Flna, Fmnl1, Fn1,
Foxk1, Foxp1, Fryl, Ftl1, Gabbr1, Gas6, Gimap3, Grina, Gsn, Gvin4, H2-Aa, H2-D1, H2-K1, H6pd, Hadha, Hba-a1, Hdac7, Hectd4, Heg1, Helz2, Hspg2, Htra3, Igfbp4, Igfbp5, Il6st,
Itih5, Itpkb, Itpr1, Itpr2, Kbtbd11, Kit, Kmt2a, Kmt2d, Krt18, Krt8, Lama2, Laptm5, Lbh, Ldb1, Lef1, Limd2, Lipe, Lrp1, Lsp1, Ltbp3, Macf1, Map3k1, Map4k2, Map4k4, Mgll,
Mllt6, Mmp14, Mmp2, Mrtfb, Msn, Psap, Mycbp2, Myh9, Myo5a, Myo9b, Nav1, Ncor2, Nfatc1, Nfix, Nfkb1, Nid1, Nisch, Notch1, Notch2, Notch3, Nrbp2, Numa1, Pck1, Pcnx3, Pdgfra,
Pdgfrb, Peak1, Peg3, Pfkfb3, Plcg1, Plec, Plekhg2, Plin1, Plin4, Plxnb1, Pnpla2, Postn, Ppp1r9b, Prelp, Prex1, Pkd1, Prr12, Prrc2a, Ptms, Ptpn14, Ptprc, Ptprs, Pxdn, Rac2, Rai1,
Rapgef1, Rasa3, Rasgrp2, Rassf2, Ripor2, Samhd1, Satb1, Serping1, Sh3pxd2a, Shisa5, Sipa1, Sipa1l1, Ski, Slc1a5, Slc27a1, Slc6a6, Sned1, Sorl1, Sp100, Sptan1, Srrm2, Sun2, Svil, Syk, Syne2,
Tbc1d2b, Tenm4, Tgfbr3, Tgm2, Tle3, Tln1, Tmem38b, Tmsb4x, Tnrc18, Tns2, Tnxb, Lcp1, Trrap, Ttc28, Ttn, Txnip, Utrn, Vsir, Wdfy3, Zbtb20, Zfp36l1, Zfp36l2, Zfp704, Zfp949, Zmiz1

Down-regulated or lower (250):
Naa50, Eef2k, Gk, Ell2, Mocs1, Osbpl1a, Lao1, Adamts5, Slc16a1, Slmap, Kcnk1, Azin1, Gnas, mt-Nd2, Glycam1, Tmed2, Clcn3, Gm28661, Naaladl2, Ddx3x, Ube2d3, Aldh18a1, Secisbp2l, Tmem64, Pim1,
Mpc2, Far1, Cytip, Fgd4, Arcn1, Pcx, Slc30a7, Cldn8, Surf4, Atp2c1, Ppp2r3a, Plet1, Dab2, Atp2c2, Rfk, Slc39a8, Cish, Myo5c, Cs, Rab1a, Bhlha15, Cidea, mt-Nd1, Muc15, Plcl1,
Akt1, Pigr, Sort1, GM10038, Sox10, Clint1, Tfrc, Tob1, Tmem165, Stat5a, Hook1, Atf4, Pgd, Csn2, Pik3r1, Fchsd2, Cel, Mfge8, Tnc, Gm42927, Psd3, Insig1, Rab18, Shank2, Sdc4,
Gm45038, Cmtm6, Slc20a1, Atp13a3, Fads2, Cyb5b, P4hb, Gjb2, Dhodh, G0s2, Tspan7, Rtn3, Fam13a, Qsox1, Fhip1b, Pkm, Lgr4, Mpc1, Egf, Atp2b2, Lpl, Lalba, Tnfrsf11a, Rbm47, Pxmp4,
Cd36, Slc34a2, Eif4g2, Olah, Slc26a2, Fndc3a, Nbea, Magt1, Tbc1d24, Mlec, Gm42785, RP23-313J14.7, Jund, Snd1, Fads1, Noct, Slc7a5, Slc25a1, Large2, Serinc3, Golph3, Hlf, Slc39a14, Gm2a, Srpra,
Mki67, Nudt4, Slc28a3, Ndrg1, Hdlbp, Gldc, Rbm25, Arf4, Hnrnpa3, Cpeb4, Acadsb, Lman1, Mcfd2, Oxct1, Chrdl2, Steap2, H2-Q1, Tmprss13, Bud23, Stt3a, Wfdc18, Larp4, Fam20a, Acsl1, Odc1,
Tram1, Frrs1, Acly, Rph3al, Dap, Serp1, Trim2, Irx2, Abhd5, St3gal1, mt-Co1, Plin2, Odad4, Rora, Slc38a6, Atp13a4, Scd1, Acsl4, Prkaa2, Nek7, Fth1, Elovl6, Edem3, Xbp1, Tent5c,
Elf5, Abcg2, Sidt2, Spata13, Vdr, Zfhx2, Cd24a, Fam20c, Aldoc, Kcnk6, Pcmtd1, Man1a2, Gpat4, Luc7l2, Acacb, mt-Nd4, Tpd52, Tm9sf3, mt-Nd5, Tbc1d8, Fabp3, Gm29216, Sqle, B4galt1, Me1,
Gm17131, St6galnac2, Slc5a3, Ssr3, Slc41a1, Scd2, Pank3, Nucb2, Raph1, Gm21092, Cd2ap, GM21897, mt-Nd6, Selenop, Nampt, Uba5, Hephl1, Acaca, Tc2n, Sec61a1, Trf, Creb5, Elovl5, mt-Cytb, Ssr1,
Chka, Hspa5, Ltf, mt-Atp6, Slc30a4, Fasn, Nktr, Fam110a, Ttyh1, Muc1, St6gal1, Retreg1, Ccl28, Kctd14, Folr1, Ppp1r15b, Btn1a1, Cav2, Lpin1, Arf3, Pdcd4, Thrsp, Xdh, Rab15, Spp1

Gene set: Regulation Foxc1 Mammary Epithelial GSE104443 1
Study: GSE104443
